# HERPUD2

Organism: Homo sapiens
Source: CM4AI KOLF21J CRISPRi Gene Perturbation Atlas, Harmonizome

Up-regulated genes (280):
ABCA8, ABHD15, ACOT12, ACOX2, ADAM20, ADCY1, ADM2, AGT, AKR7A3, AKR7L, ALK, ALX4, ANKK1, ANKRD33, APOA1, APOBEC4, AQP3, ARHGDIG, ASB15, ASPG, ATP1A2, ATXN7L2, B3GALT4, B4GALT2, BATF2,
BEST2, BST1, BTLA, C10orf105, C10orf90, C11orf86, C19orf67, C8orf48, C8orf74, C9orf43, CAMK1G, CASP8, CBX4, CBX8, CCDC117, CCDC120, CCL28, CD8A, CD8B, CDCA8, CDIPT, CDKAL1, CEBPA, CENPQ, CES3,
CFAP54, CFAP90, CFAP99, CHD5, CHD9, CHDH, CHTF8, CIMIP2C, CITED1, CLC, CLDN10, CLIP4, COL26A1, COL7A1, COL8A1, CPM, CPXM1, CRACDL, CRHR2, CSDC2, CXCL2, CXCR4, CYP27B1, DNAH2, DNAJB13,
DNPEP, DORIP1, DPRX, DUSP13B, DUSP15, EFCAB12, EFCAB3, EMILIN1, EPB41L5, EPHA2, EPO, ERFE, ERLN, EZHIP, FAM131C, FAM240A, FARP1, FDXACB1, FGL1, FLT3LG, FN1, FOS, FOSL2, FOXI3, FOXQ1,
FPR3, GET4, GHDC, GJB7, GJD3, GOLGA6L7, GPR6, GPX3, GREM1, GSTM2, GTF2A1L, GTPBP6, H3-3A, HARBI1, HIP1R, HORMAD2, HPX, HRC, HRK, HSD11B1, HSD17B10, HSPA4, HTR1A, HTR3E, HUS1B,
IDH3G, IDO2, IGFL3, IL12A, IL17C, IL17RB, IL18, IL4I1, ITGA8, ITGB1BP2, ITGB3, KCNAB1, KCND3, KCNG2, KIAA0232, KIRREL2, KLF5, KLHDC8A, KLK1, LMNTD1, LTBP2, LYPD3, MAGIX, MICB, MRO,
MSC, MYCT1, N4BP2L1, NADK, NAT16, NECTIN4, NHLH2, NKD2, NODAL, NOL9, NONO, NPIPB15, NRG4, NT5DC1, NUP85, NUP93, OLIG1, OPRM1, OR10A2, OR10AG1, OR2A25, ORM2, OSCP1, OTC, OTOA,
OTUD6A, OVOL1, P2RY13, PAGE4, PCBP1, PCDHB4, PCDHGA11, PCDHGC3, PDE10A, PDE6C, PDK2, PGA5, PGM5, PIGX, PLA2G15, POU5F2, PPM1M, PRELP, PRR19, PTGDR, PTGDS, PTH2R, QSOX1, R3HDM2, RAMP3,
RASAL3, REDIC1, REG4, RINT1, RND3, RNF170, RNF222, RNF39, ROR1, RPE65, RSPO2, RSPRY1, RTBDN, SACK1A, SCN7A, SERTM1, SETBP1, SH3BGRL3, SIN3B, SLC12A1, SLC34A3, SLC6A18, SLC8A3, SLCO1B1, SNW1,
SP100, SPATA22, SPATA32, SPATC1, SPDYE6, SPINK13, SPMIP2, SPMIP6, SPN, SRRM5, STAR, STARD3NL, STRN4, STX16, STYXL2, SYPL2, SYT15, TAF9B, TBC1D15, TGFB3, TGM2, THPO, THSD1, TMEM132D, TMEM179,
TMEM215, TMEM217, TMEM63B, TMEM86B, TNMD, TRIM72, TSHZ1, TUBA8, TUBB, TUBB1, TXNDC5, UBE2E3, UBQLNL, UNC5CL, UNC80, USH1G, UTS2, VILL, VPREB3, VSTM2L, WASHC2C, XKR3, ZBTB42, ZDHHC5, ZEB1,
ZFP36, ZHX1, ZNF285, ZNF554, ZNF883
